Organism: Homo sapiens
Source: Enrichr library RNAseq Automatic GEO Signatures Human
Set type: genes differentially expressed between conditions of a GEO RNA-seq study

Up-regulated or higher (250):
PKD1L2, FOXF2, ATP2B4, CELF2, PRICKLE1, MT-ND2, MT-ND6, DGKH, MTUS1, ANKRD28, SPP1, DIO2, NFKBIZ, TP53INP2, LRRN3, SERPINI1, DOCK5, GPNMB, PLD3, MT-ND4, SOX10, YPEL5, ADGRD1, FAT4, TRIM66,
PIK3R3, AP000769.1, HLA-C, NPY6RP, PRAF2, ARL4C, ADAMTS7, ZDHHC2, MTND1P23, UBE2H, TMEM47, ADD3, RHOBTB3, SOD3, KCNC3, MAP2, OLFM2, CBLB, TENM3, ABHD4, MLLT11, FBXO25, PCDH18, TXNRD1, AAK1,
HIPK2, NT5DC3, ARID5B, ITGB8, AHNAK, CDC42EP4, HIP1R, TSC22D1, ATXN1, BNIP3L, PBXIP1, PRELP, CLIP3, ATF3, LRP2, MT-CO2, GRIK2, GAB1, ERBB3, SIPA1L2, FHL1, CD59, SQSTM1, KLHL24, LPIN1,
PIK3R1, PCDH10, HLA-A, NCAM1, ZMIZ1, FLRT3, RNF150, SH3BGRL, BASP1, KLF7, SYT14, PTEN, EDIL3, DLC1, IFI30, CDKL5, RAB3D, BTG2, ERV3-1, MXD4, MDK, TTLL7, PPARGC1A, C1orf116, PLBD2,
OGFRL1, MAGED1, ARHGEF9, JUN, MT-ND4L, S100A10, MT-ND5, OCA2, FDFT1, SESN3, ASPH, NABP1, GLMP, MT-CO1, PDLIM3, TP53INP1, FN1, ZBTB20, TUBA1A, FGFR2, MAF, EYA1, CD36, FCRLA, HSPB1,
TRIM2, ZNF711, SATB1, VPS13D, ARHGEF37, STRIP2, RHOBTB1, WIPF3, DMXL2, MT-ND1, SEMA3C, GPR137B, JPH1, CDC42EP3, SELENBP1, PCSK1N, CPE, BCL6, SPTAN1, PHF21A, BEST1, APLP1, FTH1, CRYAB, MACIR,
PNRC1, ATXN3, ATP10D, ZSCAN30, LAMB2, STXBP1, MTATP6P1, ARMC9, LIPA, FLNB, NREP, CALCOCO1, HMGN3, STAT3, LRRK1, CABLES1, ZNF117, ARFGEF3, SORBS1, ITM2B, MLIP, PKIA, KDM5B, DTNA, IFI6,
SOX4, MT-ND3, SERINC2, DDIT4, STON1, HYCC1, TPP1, MICAL1, SLC25A29, RTL8C, IRS2, MTMR10, CYFIP2, ATP8A1, ATP1B1, ALCAM, CNTN1, ERBIN, ZNF703, PTPRM, LRP1, CITED2, KLF13, MT-ATP6, SLC38A2,
PLPP1, KDM6B, KCNS3, C1orf198, JUP, NAV2, PAM, HLA-B, CYP1B1, MT-ATP8, PDE4DIP, TANC2, PTPRK, ATP6V0E2, WHRN, TOB1, SEPTIN3, CRACD, PBX1, MT-CYB, BMF, PRKAA2, NECTIN3, KLF5, BTG1,
CDKN1A, PRUNE2, CCDC92, NOVA2, PLEKHH2, NR2F2, ARMCX4, PPM1L, PAX3, ABCA1, PRICKLE2, HEATR5A, QKI, ANK3, SPARC, GAB2, DNAJB4, SGK1, CLU, MT-CO3, A2M, RTN2, NR2F1, ANXA2, MTND2P28

Down-regulated or lower (250):
ABCE1, ALYREF, ANLN, ANP32B, ASPM, ATAD2, ATP1A1, BAIAP2L2, BOP1, BRCA1, CAD, CCDC86, CCNB1, CCND1, CCT3, CCT4, CCT5, CCT6A, CCT8, CDC25B, CDC42EP1, CDK1, CDK5RAP2, CDT1, CENPF,
CENPO, CHAF1A, CLIC1, CLUH, CNBP, COTL1, CSE1L, CTNNB1, CYCS, DAZAP1, DDX21, DEK, DHFR, DHX9, DKC1, DNAJA1, DNMT1, DTL, DUSP4, EBNA1BP2, ECT2, EIF1AX, EIF3A, EIF4A1, EIF4G1,
EIF5A, ENO1, ENTR1, ETV5, EXO1, FASN, FKBP4, FOXM1, FOXRED2, FUS, GATAD2A, GNG12, GNL3, GPATCH4, GPI, GPM6B, GPR161, GTPBP4, GYPC, H1-4, H2AC11, H2AC12, H2AC19, H2AC6, H2AC7,
H2AX, H2BC12, H2BC12L, H2BC13, H2BC15, H2BC18, H2BC21, H2BC7, H3C10, H3C14, H3C15, H3C2, H4C14, H4C5, HCFC1, HDGF, HEATR1, HELLS, HMGA1, HMGA2, HMGB1, HNRNPA2B1, HNRNPA3, HNRNPAB, HNRNPD,
HNRNPF, HSP90AA1, HSP90AB1, HSPA8, HSPA9, HSPD1, HSPE1, HSPH1, IARS1, IDH1, IL1RAP, ILF3, IMPDH2, INPP4B, IPO4, IPO5, IPO7, KHSRP, KIF18B, KPNA2, KPNB1, LARP1, LDHA, LDHB, LMNB1,
LMNB2, LRPPRC, LRRC59, LTBR, MAK16, MCM2, MCM3, MCM4, MCM7, MDC1, MET, MKI67, MRPS34, MTHFD1, MYBBP1A, MYBL2, MYC, NAA50, NAP1L1, NCLN, NEFH, NES, NME1, NOLC1, NOP2,
NOP56, NPM1, NR4A3, NUCKS1, NUCLEOLIN, NUDC, NUP205, PA2G4, PABPC1, PAICS, PCNA, PFN1, PHB1, PI15, PIEZO1, PLK1, PLXNA1, POLD2, PPARGC1B, PPIF, PPM1G, PPP1CC, PPRC1, PRELID1, PRKDC,
PRPF8, PRRC2A, PSME3, PTBP1, PTDSS1, PTMA, RABL6, RAN, RANBP1, RAVER1, RCC2, RCN1, RPL17, RPL22L1, RPL6, RPS26, RRM2, RRP1B, RSL1D1, SACS, SDC1, SERBP1, SET, SF1, SIGMAR1,
SLC16A6, SLC1A5, SLC24A5, SLC25A5, SLC38A1, SLC7A1, SMC4, SMS, SPRED2, SRM, SRSF1, SRSF2, SSRP1, STIP1, SYNCRIP, TAF1D, TASOR2, TBC1D16, TCF3, TCOF1, TFDP1, TFRC, TMPO, TOMM40, TONSL,
TOP2A, TOPBP1, TPX2, TRAP1, TRIM28, TTLL12, TUBA1B, TUBB, TUBB4B, TXNDC5, U2AF2, UBE2S, UCK2, UHRF1, UTP20, VARS1, VDAC1, VGF, WBP11, WDR43, WFDC1, XPOT, YBX1, ZC3H13, ZNF121

Set: Hdac Enhances Mek Uveal GSE127948 3
Study: GSE127948
